# Reln R2290C Reelin Disulfide GSE97281 1

Organism: Mus musculus
Source: Enrichr library RNAseq Automatic GEO Signatures Mouse
Set type: genes differentially expressed between conditions of a GEO RNA-seq study

Up-regulated or higher (250):
2700099C18Rik Abhd4 Acot7 Actg1 Adamts15 Adk Akr1a1 Alkbh7 Amd2 Anapc15 Angptl6 Ankrd46 Ap2s1 Ap3s2 Ap4b1 Arpc4 Atp5mc2 Avpi1 AW551984 B3galt5 Bace2 Bckdha Bloc1s1 Brk1 Cacng5
Camk1g Camkv Cbr2 Cdc42ep2 Cela1 Cep20 Cibar2 Cisd1 Cldn12 Clns1a Cmbl Cmtm5 Col6a2 Commd6 Commd9 Cops9 Cox4i1 Cstb Ctnnbip1 Ddit3 Ddn Ddost Ddt Dgat2 Dipk1b
Drg2 Eif3m Enho Eola1 F830045P16Rik Fbln7 Fis1 Fzr1 Gabarapl2 Gabrr2 Get4 Gfer Glipr2 Gm10193 Gm10409 Gm15500 Gm20683 Gm21972 Gm3020 Gm3375 Gm3739 Gm4353 Gm44126 Gm6166 Gm8281
Gpc5 Gpr62 Gstp1 Gtf2b H1f3 H1f4 H1f5 H2bc18 H4c18 Haus2 Higd1a Hmgcr Hspbp1 Id2 Insyn2a Itih3 Itm2a Itpa-ps1 Jagn1 Jkamp Jpt1 Kbtbd4 Kcnj14 Klhl4 Lancl1
Laptm4b Lingo1 Ly6g6e Lypd2 Mal Map1lc3b Mapda Mcat Mea1 Mfap1b Mgst1 Mien1 Mmd2 Mog Mrm2 Mrpl10 Mrpl14 Mrpl28 Mrps26 Mrps31 Mrps33 Naa38 Naip2 Nanp Nat8f1
Ndufa7 Ndufb3 Ndufb8 Ndufs5 Nipsnap1 Nkain4 Oaz1 Paip2b Pax5 Pcdh8 Pcna Pdcd2l Pde2a Pex11b Pgam5 Phgdh Phlda3 Pigc Pithd1 Pkp3 Pla1a Plekho2 Pnrc2 Rpa2 Polr3h
Pomp Ppa2 Ppia Ppp1r2-ps4 Prdx1 Prdx2 Prdx3 Psat1 Psmb7 Ptdss1 Ptpa Pygm Qdpr Rab31 Rab39b Rab5if Rack1 Ramp1 Ramp3 Rasip1 Rer1 Rgs3 Rhob Rpl13a Rpl27-ps3
Rpl3 Rpl30-ps10 Rpl36al Rplp1 Rps11 Rps13 Rps14 Rps15a Rps17 Rps19-ps6 Rps21 Rps25 Rps5 Rps6 Rtkn Sap18 Saraf Scamp4 Sdf2 Sdhb Sdhd Selenbp1 Selenof Sema3d Sephs1
Sfxn5 Sirpb1a Skp1 Slc25a38 Slc49a4 Smyd2 Snrpb Snrpd2 Spata31d1e Spryd7 St3gal4 Stbd1 Strap Supt4a Tac1 Tbcb Ten1 Tll2 Tlr7 Tm2d2 Tmed1 Tmed2b Tmem117 Tmem130 Tmem14c
Tmem160 Tmem222 Tmem50b Tmsb4x Tpbgl Trappc4 Trpc6 Tsn Tspyl3 Ubb Uchl1 Ufc1 Uqcc2 Uqcrc1 Uqcrc2 Uqcrfs1 Vhl Vma12 Vta1 Yipf3 Ypel5 Zcchc12 Zfp647 Zfp867 Zfp934

Down-regulated or lower (250):
GM20721, Plekhm1, Trank1, Asic3, Gm12346, Arglu1, Vwa2, Ccp110, Efcab12, Ddx17, Nrip2, Emsy, Usp12, Cfp, Stk38, Pkd1, Fbrsl1, Ahdc1, Mme, Synj2bp, Zmym1, Lrrn4cl, Zfp568, Myh7, Ythdc1,
Ccdc82, Ltbp3, Slc4a11, Glo1-ps, Mdm4, Bcl9l, Cd2ap, Flnb, Slc28a3, Taf4, Gm20605, Dyrk1b, Dcdc2b, Rbm14, Ccdc167, Furin, Txlna, Gm20695, Stxbp2, Pycard, Odad1, Iqck, Trim39, Pabpn1, Cit,
Sidt2, Snrnp70, Smc5, Kif24, Tle3, Pcdhb22, Pla2g4e, Dvl3, Ercc6l, Gapdh-ps16, Dhdh, Yeats2, Khnyn, Bod1l, Gm14324, Vwf, Fastkd5, Paxbp1, Srcap, IL1F9, Fam221b, Cep55, Sp100, Ms4a7, Gm6882,
Med12, Slc9b2, Ogt, Clk1, Lrfn4, Plch2, Angptl1, Dhx57, Prune2, Slx4, Atp11c, Serac1, Zfp326, Tm6sf2, Insm1, Tnfrsf26, Zfp276, Kcnj9, H4c2, Arid1a, Rbm5, Lmtk3, Speer4b, Abcc10, Cep164,
Pde6h, Chd2, Rnpc3, Kctd14, Intu, Otud4, Sh2d1a, Tspoap1, Ints6l, Gm17205, Srrm3, Upf3b, Dlec1, Tomt, Ubn2, Dmtf1, Trim30d, Cgnl1, Adcy6, Cpsf4, Ccdc39, Thpo, Fhod1, Ubap2, Pom121,
Hfe, Dnm3, Slf2, Prrt1, Prag1, Pcdha4, Maml3, Jakmip3, Ccdc34, Acin1, Rreb1, Atxn7, Safb, Gm5431, Gxylt1, Atg16l2, Pcdhga6, Neil3, Cd46, Sf1, Il17rb, Stard9, Gm17709, Sik2, Whrn,
Ajm1, Reln, Zfp1002, AC152063.15, Morc2b, Gm3755, Zfhx2, Gm6741, Prss52, 1700024J04Rik, Cc2d2a, Pla2g4b, Mef2d, Rtl1, Slc15a3, Prpf38b, Large2, Tpk1, Cnnm2, Cfap65, Tbc1d31, Itga2, Mtcl1, Cfap69, Spred3,
Cntd1, Vwde, Tra2a, Zbed6, Nrbp2, Fam135a, Ranbp10, Gm42464, Ttc14, Gm15824, Grhl2, Nsd3, Cep70, Safb2, Adcyap1, Cntrl, Tbc1d2, Gm13199, Pnn, Pcgf2, Dnah7b, Ccl28, Ift54, Cpt1b, Cxxc1,
Arhgef5, Zfp182, Edaradd, Esrp2, Slc39a13, Zfyve26, Ryr1, Snhg11, Tle2, Sfpq, Arhgap17, Nav2, Sema6c, Gsg1l, Coro6, Npr2, Per1, Prkcz2, Xpo6, Fbxl22, Abca8b, Ermard, Slc66a3, Wsb1, Peg3,
Ganc, Mdm2, Dcun1d2, Gm20257, Gm5620, Skp2, Rpl30-ps8, Wipf3, Gm3436, Tc2n, Knop1, Cxcl3, Katnip, GM10040, Nbeal2, Eif2ak2, Caprin2, Rpia, Jchain, Gm5815, Gm17952, 4833420G17Rik, Aifm3, Phka2, Prrc2a

Study: GSE97281
